BRD-A98444709_-666_MCF7_6.0_h_10.0_um
Homo sapiens, Harmonizome dataset LINCS L1000 CMAP Signatures of Differentially Expressed Genes for Small Molecules

Set type: small molecule perturbation
Association: gene-small molecule associations by differential expression of gene following small molecule perturbation
Measurement: gene expression by L1000 assay

Increased expression (54):
1060P11.3, ASMTL, ATP6V1D, CA2, CALD1, CCND2, CD40, CD44, CEACAM7, CLCA1, CLIC5, CXADR, CXCL11, DDX17, EFNB2, EIF5A, EPHX2, FGFR2, GRB10, GREM1, H1-2, H2BC12, H2BC12L, H2BC21, H2BC5,
HIC2, IDO1, IGFBP2, ITM2C, JAG1, KCNJ2, MAN2A1, METRN, MMP12, MS4A12, NCAM1, NOX1, NR4A2, PDE9A, PFKL, PLA2G2A, PSPH, SERPINI1, SIK1, SLC26A2, SLC26A3, SLC30A1, SRGN, ST6GALNAC5, TCTA,
TMSB15A, TRIM36, UGT2B17, VEGFA

Decreased expression (45):
ZIC1 GALNT6 TPBG ZNF512B HOXC6 CXCL14 EFEMP1 MMP7 CLPX VCAN CTSH KIF14 KYNU CRISP3 AKR1C3 DCN SERPINB1 SPDEF ANK3 MAPK13 LSM14A AKR1C1 S100A11 AQP3 PIGB
DDAH1 DENND2D NQO2 APOD TGFB3 HPGD ABCC3 SPINK1 GRB14 GRWD1 SDC1 PLAAT3 DKK1 MGP LTF TLCD3A COCH TFPI STC2 AKR1C2
